Organism: Homo sapiens
Source: ChEA3 benchmark signatures
Content: genes that go up after a single transcription factor is knocked out, knocked down or overexpressed (GEO study)

Genes (322):
A2M, ACKR1, ACSS1, ACTN1, ADGRE1, ADGRG5, AIF1, AKIRIN1, AMOT, ANKRD29, ANTXR2, APOBEC3G, ARID5B, ARL6IP5, ATG101, ATP11C, ATP6V1A, AUTS2, B3GNT2, BASP1, BATF2, BBX, BCOR, BLCAP, BLVRA,
BMF, BMP2, BRD3, BSPRY, CADM1, CARD16, CBX3, CCR2, CCR6, CD27-AS1, CD300A, CD86, CDH2, CDK5, CDK6, CEACAM1, CENPL, CERKL, CFLAR, CHPF, CHST15, CLC, CNST, CNTNAP1, CORO1B,
CRTAP, CRYM, CSRNP1, CTSS, CXCL10, CXCL9, CXCR3, CXCR4, CXXC5, CYB561A3, CYBRD1, DACT1, DAZAP2, DHRS3, DIPK1A, DNAJB6, DNM1L, DUSP1, DUSP5, DUSP6, EDN1, EGLN3, EGR1, EHBP1, EPB41L3,
EPHB1, EVA1B, EXOC3, FAABTP, FABP4, FAM117B, FAM217B, FAM89B, FAR2, FAT1, FBXO33, FBXO7, FGL2, FKBP15, FLNA, FLOT2, FOS, FUT4, GADD45A, GALM, GATAD2B, GBE1, GBP4, GBP6, GIMAP5,
GIPC1, GLIS3, GRAMD2B, H1-0, H1-10, HAPLN3, HCG4, HEATR5B, HEG1, HERC1, HLA-DMB, HNF1B, HPCAL1, HPSE, HS3ST1, HTRA2, ID3, IDH2, IFI27, IFIT2, IFIT3, IFITM2, IFITM3, IGFBP4, IGLL1,
IKZF1, IL13RA1, IL4I1, ILDR1, ILK, INPP4B, IRF2BPL, ITGA1, ITGA5, ITGAX, ITGB5, ITGB7, ITM2C, ITPK1, JADE2, JAK1, JAK2, JUN, KAT6A, KDM5B, KIFAP3, LAMP5, LAP3, LGALS1, LGALS3BP,
LGMN, LIMA1, LUZP1, LY6E, MAL, MAP2K2, MAPKAPK2, MAPKAPK3, MBP, MCPH1, MFHAS1, MGAT3, MGLL, MOXD1, MPZL1, MSRB1, MT1A, MUC1, MVP, MX2, MYO1B, MYO1G, NBAS, NFE2L3, NIBAN2,
NLRP3, NME2, NPLOC4, NQO1, NR4A2, NUTF2, OASL, ORMDL3, PAPSS1, PARM1, PBXIP1, PDE4B, PEA15, PFKFB3, PFN2, PHTF1, PIK3CG, PILRA, PIM2, PINLYP, PLA1A, PLA2G4C, PLAAT4, PLAUR, PLEKHH3,
PLS1, PLXDC2, PMEL, PNP, PPIC, PREPL, PRICKLE1, PRKCQ, PRRC2A, PRTFDC1, PSEN2, PSTPIP2, PTCH1, PTGER2, PTGER4, PTGR1, PTGS2, PTPRG, PTPRK, PYCARD, RAB29, RAB33A, RAB38, RABAC1, RAP1GDS1,
RASSF4, RASSF7, RBL2, REM1, REXO2, RFLNB, RGS16, RGS2, RHBDF2, RHOB, RHOQ, RHOU, RNASE6, RNF115, RNF24, RNF7, RPL8, RRAGD, RRBP1, S100A9, SEMA5A, SERPIND1, SERPINH1, SETBP1, SHTN1,
SIK1, SIK3, SIX3, SLC16A10, SLC44A1, SLC6A4, SLC8A3, SND1, SNIP1, SNTB1, SPTBN1, SRC, ST3GAL2, STAT2, STAT3, STAU2, STING1, STK3, SUGT1, SUPT4H1, SUSD1, SYNPO2L, TAPBP, TCN2, TENT5C,
TGFBI, TGIF1, TIMD4, TIMM17B, TIPE2, TIPE3, TMED10, TMEM131L, TMEM132A, TMEM160, TMEM219, TMEM50A, TMEM51, TNFSF10, TNFSF13B, TNFSF9, TNS3, TP53INP2, TP63, TPI1, TPST2, TRAF3IP3, TRAM2, TRIB1, TRPV2,
TSC22D3, TSPAN3, TXNIP, UBA7, UBALD2, UBE2H, USF1, USF2, USP6NL, VAMP5, VCL, VOPP1, VPS37B, WFDC2, XCL1, YPEL2, YPEL5, ZBTB46, ZMIZ1, ZMYM3, ZNF689, ZNF697

Experiment: IKZF3 KD HUMAN GSE50588 CREEDSID GENE 2818 UP
